Set: BRD-A45498368_WYE-125132_MDAMB231_3_h_10_um
Species: Homo sapiens
Database: Harmonizome dataset LINCS L1000 CMAP Signatures of Differentially Expressed Genes for Small Molecules
Set type: small molecule perturbation
Association: gene-small molecule associations by differential expression of gene following small molecule perturbation
Measurement: gene expression by L1000 assay

Increased expression (67):
1060P11.3, AHNAK2, APOD, ARID5B, ATF3, ATF4, BASP1, BHLHE40, BTG1, BTG2, CBLB, CCL20, CCNG2, CD55, CDKN1A, COL5A2, CSNK1E, CTSK, DDIT4, DDX42, DEPP1, DUSP22, DUSP4, DUSP5, EAPP,
EPS8L1, FOXO3, GADD45B, GDF15, GPX1, HBP1, HMOX1, IGF1R, ITPR3, KDM3A, KIF5C, KLF6, MAFF, MCAM, MDK, MGLL, MLPH, NAMPT, NEAT1, NFIB, NFIL3, NPC1, NUPR1, PACSIN2, PSAP,
RAB31, RALA, RALGDS, RGS16, RHOB, SFN, SIK1, SRPX, STX1A, TGFBR3, TNNT1, TSPAN8, UGCG, VNN1, VPS35, WASHC4, ZFP36

Decreased expression (54):
- LTF (lactotransferrin)
- RRS1 (regulator of ribosome synthesis 1)
- VSIG4 (V-set and immunoglobulin domain containing 4)
- PHACTR2 (phosphatase and actin regulator 2)
- CCN1 (cellular communication network factor 1)
- CHGB (chromogranin B)
- TIPARP (TCDD inducible poly(ADP-ribose) polymerase)
- CPA3 (carboxypeptidase A3)
- HES1 (hes family bHLH transcription factor 1)
- H2BC12 (H2B clustered histone 12)
- LOC283683 (uncharacterized LOC283683)
- CDC42 (cell division cycle 42)
- H1-2 (H1.2 linker histone, cluster member)
- H2BC12L (H2B clustered histone 12 like)
- ABCD3 (ATP binding cassette subfamily D member 3)
- FGFR3 (fibroblast growth factor receptor 3)
- DACH1 (dachshund family transcription factor 1)
- NR2F6 (nuclear receptor subfamily 2 group F member 6)
- CDC25A (cell division cycle 25A)
- RCAN1 (regulator of calcineurin 1)
- MAP7 (microtubule associated protein 7)
- TF (transferrin)
- PDZK1 (PDZ domain containing 1)
- S100A8 (S100 calcium binding protein A8)
- GRB14 (growth factor receptor bound protein 14)
- IFIT1 (interferon induced protein with tetratricopeptide repeats 1)
- TPD52L1 (TPD52 like 1)
- FOSL1 (FOS like 1, AP-1 transcription factor subunit)
- H2AX (H2A.X variant histone)
- ABCB1 (ATP binding cassette subfamily B member 1)
- CHI3L2 (chitinase 3 like 2)
- BMP4 (bone morphogenetic protein 4)
- SCG2 (secretogranin II)
- BEX1 (brain expressed X-linked 1)
- HBB (hemoglobin subunit beta)
- CYTL1 (cytokine like 1)
- CCND2 (cyclin D2)
- IGHM (immunoglobulin heavy constant mu)
- CYP1A1 (cytochrome P450 family 1 subfamily A member 1)
- PCP4 (Purkinje cell protein 4)
- CA2 (carbonic anhydrase 2)
- HSPA2 (heat shock protein family A (Hsp70) member 2)
- SNRPG (small nuclear ribonucleoprotein polypeptide G)
- GLUL (glutamate-ammonia ligase)
- GBP1 (guanylate binding protein 1)
- KRT13 (keratin 13)
- OBSL1 (obscurin like cytoskeletal adaptor 1)
- NCAM1 (neural cell adhesion molecule 1)
- SNAP25 (synaptosome associated protein 25)
- ADRB2 (adrenoceptor beta 2)
- HBD (hemoglobin subunit delta)
- SUV39H1 (SUV39H1 histone lysine methyltransferase)
- EREG (epiregulin)
- CYP1B1 (cytochrome P450 family 1 subfamily B member 1)
